Gene set: AC-45-EE32_10uM
Species: Homo sapiens
Database: Harmonizome dataset NIBR DRUG-seq U2OS MoA Box Gene Expression Profiles
Description: Dose=10uM, 3-Hydroxy-15-methyl-2-(13-methyltetradecanoylamino)hexadecane-1-sulfonic acid (Novartis, 85090700)
Link: https://pubchem.ncbi.nlm.nih.gov/compound/85090700
Set type: drug perturbation
Association: gene-drug perturbation associations by differential expression of gene following drug perturbation
Measurement: gene expression by RNA-seq

Increased expression (46):
TIMM8B, MYL6, NME1-NME2, C19orf33, TNNT1, AGRP, KRT17, RPS15, GNAS, UQCR10, RPL37A, RPS5, TMSB10, COX7C, RPLP2, BOLA2B, KRT18, ATP5ME, RPL28, NDUFB7, FAU, VPS28, RPL18A, ROMO1, MZT2B,
HSPB1, UBA52, DHPS, UPP1, UBE2C, ELOB, LGALS1, APRT, RUVBL2, RPL31, PSMB3, GAPDH, RPS11, PSMB6, CRYAB, HSD17B10, RPS27, S100A9, RPL35, NDUFB11, PSMC3

Decreased expression (3):
- SRSF1 (serine and arginine rich splicing factor 1)
- HSPA1A (heat shock protein family A (Hsp70) member 1A)
- PDE10A (phosphodiesterase 10A)
